Compound: N-acetylmuramic acid
Species: Homo sapiens
Database: DSigDB
Evidence: expression signature from Connectivity Map microarrays

Down in MCF7 cells (3):
- BAX (BCL2 associated X, apoptosis regulator)
- EIF5A (eukaryotic translation initiation factor 5A)
- GNL3L (G protein nucleolar 3 like)

Down in PC3 cells (18):
- MED18 (mediator complex subunit 18)
- TRIM16 (tripartite motif containing 16)
- ATM (ATM serine/threonine kinase)
- LOC100653061
- GINS4 (GINS complex subunit 4)
- PSMB2 (proteasome 20S subunit beta 2)
- SPATS2L (spermatogenesis associated serine rich 2 like)
- ZNF611 (zinc finger protein 611)
- PRRG4 (proline rich and Gla domain 4)
- GUSBP9 (GUSB pseudogene 9)
- AK2 (adenylate kinase 2)
- TRMT2B (tRNA methyltransferase 2B)
- GNL3L (G protein nucleolar 3 like)
- ATP8B1 (ATPase phospholipid transporting 8B1)
- ZNF652 (zinc finger protein 652)
- GUSBP3 (GUSB pseudogene 3)
- ZNF264 (zinc finger protein 264)
- LRRC37A3 (leucine rich repeat containing 37 member A3)

Up in PC3 cells (5):
- AP1S1 (adaptor related protein complex 1 subunit sigma 1)
- BAX (BCL2 associated X, apoptosis regulator)
- CTSZ (cathepsin Z)
- PIP5K1A (phosphatidylinositol-4-phosphate 5-kinase type 1 alpha)
- PPP3R1 (protein phosphatase 3 regulatory subunit B, alpha)
